Gene list: CPC011 VCAP 24H-nisoldipine-10.0
Species: Homo sapiens
Database: Enrichr library LINCS L1000 Chem Pert
Set type: genes differentially expressed after treatment with a drug or compound
Resource: https://clue.io/

Up-regulated or higher (23):
CCND1 TALDO1 GHRHR ABCF3 TANC2 ALG12 CRTAP MAT2A CDC14B VIPAS39 FBXW10B ATRAID ZNF821 EBNA1BP2 CDK17 AAGAB CDK10 CYP3A43 ENPP1 BBIP1 GAS2 ZNF443 TCF21

Down-regulated or lower (35):
LHCGR, NTRK2, NR0B2, C6orf62, IL17RC, DLEC1, LONP2, MRPS2, ADSL, CACNA1G, NR0B1, P4HA2, ASPH, ATP6V1A, EHMT1, DOCK2, CGA, GATA3, TADA3, ATXN1, DKK3, GOLT1B, HADHA, ATF5, KIF18B,
NR3C1, FGFR4, CRK, UBOX5, CRELD2, CIB2, NPR2, SMYD3, CCL5, BDH2
